# Cell-essential genes in primary Treg

Organism: Mus musculus
Source: BioGRID ORCS
Library: Brie (mouse) (CRISPRn, knockout, Cas9)
Format: Pool, negative selection
Genes scored: 19674
Analysis: MaGeCK
Hit criterion: Score.2 (p-Value) < 0.002 AND Score.3 (Log2FC) < -1.0
Study: Loo CS (2020), PMID 32640256

Hits (1497):
Rpl37a, U2af1, Atp6v1b2, H2ac24, Nle1, Brf1, Chmp6, Pold1, Paics, Wdr43, Eef1a1, Phf5a, Snrpf, Spring1, Napa, Rpa1, Supt16, Lsm2, Rpl8, Eif6, Atp1b3, Spc24, Rps21, Rps8, Snrpg,
Nxt1, Chaf1b, Dut, Atp6ap2, Gtf2e2, Hspa5, Chek1, Mms22l, Gins2, Mcm5, Rplp0, Ruvbl2, Phb2, Rrm1, Umps, Gm5148, Lsm5, Rps23, Rpl23, Atp6v1a, Clp1, Rps4x, Flvcr1, Cct2, H2ac22,
Anapc5, Abt1, Eif4a3, Psmb3, Nsdhl, Prpf8, Rpsa, Psma3, Polr2g, H3c13, Kdsr, Prim2, Gins1, Snrpb, Heatr1, Prpf19, Atp6v1g1, Usp39, Orc6, Wdr1, Pole, Get1, Gart, Exosc8, Exosc5,
Phb1, Tbl3, Psmb4, Rsl24d1, Nfs1, Gins3, Dtymk, Banf1, Hspa9, Rpl18, Fau, Snrpd2, Taf1c, Rps28, Psmb1, Polr2d, Rps20, Fdps, Aamp, Polr2i, Ddx18, Atp6v0c, Rpf2, Nom1, Rps10,
Rpl19, H2ac4, H3c7, Ss18l2, Rpl6, Fadd, Rps26, Rbm8a, Top2a, Ykt6, Nop53, Jak3, Cog4, Il2rg, Cdc45, Gpn1, Polr2b, Prim1, Rpl37, Cct4, Eif5, Atp6v0d1, Spout1, Erh, Mvd,
Sdad1, Dna2, Utp23, Rbm22, Rpl3, Prpf6, Wdr70, Snap23, Rpl11, Ppat, Eif3i, Cct3, Rpl14, Rps6, Rbx1, H3c14, Rpl13, Cct5, Gtf2h3, Sf3b5, Eif3d, Polr3e, Alyref, Emg1, Nup160,
Cdt1, Timm23, Rpa3, H3c11, Tuba1c, Cpsf4, Ufd1, Actl6a, Nop58, Exosc3, Rpl9, Txnl4a, Bub3, Sf3b4, Psma4, Ckap5, Polr1f, Ddx41, Cpsf3, Psmd14, Zmat5, Cltc, Aldoa, Atp1a1, Mup18,
Ppan, H2ac13, Polr1b, Get3, Atp6v1e1, Tyms, Rpl36, Skp1, Cebpz, Snip1, Rpl26, Birc5, Pdcd11, Gimap5, Cenpn, Arcn1, Mvk, Tk1, H3c6, Supt6, Trappc5, Gtpbp4, Rpl30, Sec61a1, Eef2,
Pno1, Polr1c, Rps18, Pmf1, Wdr18, Rps5, Sap30bp, Naca, Gosr2, Dpagt1, Rpl18a, Mak16, Rps16, Sec13, Dbr1, Gpkow, Scap, Il2ra, Atp6v0b, Rangap1, Vps25, Pole2, Dclre1b, Magoh, Ddx49,
Psmc5, Vmn1r243, Eftud2, Hsd17b7, Polr2e, Rps29, Nutf2, Mbtps1, H2bc22, Psma1, H3c8, Prkar1a, Ctdp1, Psmd6, Rps9, Plrg1, Mars1, H4c18, Nsf, Srcap, Vcp, Nhp2, Rpl32, Snrnp200, Hnrnpk,
Nmd3, Polr2f, Romo1, Atp6v1d, Ndufab1, Pcna, Med4, Nus1, Actr2, Pelp1, Farsa, Rps27a, Taf12, Rpl4, Psma5, Rpl27a, Hnrnpu, Upf1, Abce1, Guk1, Hmgcs1, Dimt1, Imp3, Aqr, Srsf2,
Snrnp35, Wdr36, Rps14, H2ac23, Bard1, Eif2s1, Rrp9, Srsf3, Speer1h, Nup155, Dhx8, Myh9, Utp15, Rpl7l1, Pwp2, Polr1g, Ahcy, Pi4kb, Psma7, Tuba1b, H2bc15, Cog3, Zmat2, Suds3, Fxn,
Ruvbl1, Rpl7, Dctn3, Tkt, Cad, Wdr75, Rpl5, Sbno1, Lin52, Uba1, Chmp3, Sf3b2, Fignl1, Pgd, Lsm8, Mzt1, Exosc10, Vps41, Ran, Rpl10a, Wdr12, Polr3b, H3c2, Nipbl, Rps11,
Rae1, Sys1, Pmpcb, Nploc4, Cct8, Rpl12, Rps13, H2aj, Ost4, Qars1, H2bc12, Tbcc, Dhx15, Impdh2, Med20, Cpsf2, Rad9a, Rpl35, Sf3a2, Nup85, Sf3a3, Dnajc17, Paf1, Dync1i2, Wdr74,
Rpl23a, Snrpa1, Nars1, 9030624G23Rik, Mau2, Chmp4b, Golt1b, Nat10, Polr2h, Pfas, Snu13, Vmp1, Anapc11, Spdl1, Rpl31, Pomp, Rpl7a, Tut1, Rhoa, Slu7, Rpl38, Pkmyt1, Alg11, Rack1, Nup93,
Med30, Rpl24, Puf60, Pola1, Ddx20, Pisd, Rps3, Urb1, Hars1, Rbm19, Dcaf1, Pold2, Polr2a, Ints9, Psmc1, Brf2, Cdk9, Gpn2, Alg2, Rbbp5, H3c1, Srebf2, Mis18a, Cfap298, Gmps,
Tpr, Haus3, Ccnk, Atp6ap1, Uba2, Nop16, Zap70, Pabpn1, Trrap, Anapc1, Rps15a, Bap1, Sart1, Timeless, Trappc11, Hgs, Exosc1, Med12, Rrn3, Gm14632, Anapc10, Cds2, Med8, Pfdn2, Eif2b4,
Haus7, Ddx56, Tinf2, Cdc123, Osbp, Pola2, Mat2a, Gins4, Espl1, Rps7, Ints11, Ddx54, Mybbp1a, Rps12, Cdc16, Gfpt1, Dcaf13, H3c3, Tfdp1, Nufip1, H2ac8, Samm50, Dars1, Psmd8, Cog1,
Pcid2, Rrp15, Ccdc86, Snrnp40, Snapc2, Sfswap, Cdc27, Trappc8, Cmip, Rpl10, Tonsl, Vps18, Med21, Bud13, Srp54b, Yars1, Lsm4, Crnkl1, Imp4, Timm13, Krr1, Ankle2, Aars1, Atp6v1c1, Riok1,
Dync1h1, Vmn1r148, H2ac6, Triap1, Racgap1, Tsr1, LTO1, Cdan1, Scfd1, Sqle, Cdk11b, Pcyt1a, Gbf1, Vmn1r247, Fnta, Gm5795, Gemin5, Wee1, Wdr3, Haus4, Lsm6, Grpel1, Snrpd3, Mthfd1, Csnk1a1,
Vmn1r149, Fbl, Snf8, Gtf2h4, Psmg4, Dnajc11, Dnaja3, Ssrp1, Gtf2b, Dhx37, Dmap1, Ints2, Hinfp, Aatf, Prelid3b, Tfrc, Vps51, Tubg1, Mcm3, Polr2l, Supt5, Taf2, Polr3k, Ubap1, Noc4l,
Dad1, Rtf2, Nop10, Dhfr, Cenatac, Rfc3, Capzb, Slc7a6os, Rps3a1, Cdipt, Orc4, Rnf40, Nampt, Ddx10, Rrp12, Rpa2, Smc2, Msmo1, H3c4, Tipin, Pop4, Eif2b2, Brix1, Tubb5, Atp5mf,
Nup107, Yrdc, Tsg101, Rfc5, Nsl1, Tex10, Psmc3, Rfc2, Cwc22, H4c8, Mdm2, Psma6, Kat5, Rplp2, Sprtn, Gmppb, Copa, Ak2, U2af2, Cirsr, Pop5, Rnf20, Rps2, Prdm10, Srp19,
Gm10406, Gnl3l, Smarcb1, Ipo13, Thoc2, Smc3, Hspa8, Btf3, Hsp90ab1, Seh1l, Rrm2, G6pdx, Ubtf, Mcm2, Hcfc1, Hpca, Rint1, H3c10, Psmd2, Bccip, Btbd35f16, Mybl2, Utp18, Casp8, Vmn2r41,
Metap2, Ppil2, H2ac7, Ndufb7, Mdn1, Psmb7, Sdha, Krtap5-4, Ddx46, Rpl29, Tnpo3, Dkc1, Ddost, Exosc7, Snrpd1, Utp20, Wdr7, Gm17019, Lars1, Mcm6, Speer4a2, Etf1, Ercc2, Tars1, Gm4836,
Rad51, Polr2k, Igbp1, Wars1, Nifk, Srp54a, Sars1, Ebna1bp2, Nelfb, Ss18, H2ac11, Polr3h, Slc39a7, Map3k7, Gm20736, Yju2, Kmt5a, Nxf1, Rfc4, Smu1, Uqcrc1, Cyc1, Exosc2, Pwp1, Tgs1,
Cdc37, Ddx24, Rabggtb, Eif2b3, Ccm2, Cdc26, Psmd1, Med26, Psmc6, Ecd, Rps27, Pptc7, Ttk, H2ac20, Yae1d1, Rplp1, Alas1, Nudcd3, Rpp38, Hscb, Gm13272, Ngdn, Ect2, Tmem258, Mepce,
Smc5, Pgm3, Tmx2, Sap130, Tango6, Polr1d, Cse1l, Gm21943, Cdk1, Ndor1, Cdc40, Pam16, Iscu, Plac9, Sec61g, Idi1, Btbd35f1, Nol11, Nsfl1c, Pitpnb, Slc25a1, Psmg1, Eif3b, Tubgcp3, Prelid1,
Rbm17, H2ac15, Vmn2r48, Rad51c, Pdcd2, Rpn2, Prc1, Tomm22, Isy1, Vps16, Mis12, Prpf31, Mcm7, Rpl34, Gm10408, Rpl17, Zfp207, Lrr1, Xpo1, H2ac12, Eif3g, Polr3d, Cenpm, Smarca4, Fcf1,
Tbcd, Tcp1, Nup88, Zfp600, Dcaf7, Vmn1r139, Dusp12, Cpsf1, Sec16a, Incenp, H4c17, Ipo7, Dld, Taf8, Setd1a, Bysl, Bop1, Rpl15, Mrto4, Hnrnpl, Nsa2, Prmt5, Osgep, Ep400, Zfp335,
Polr1a, Rrp7a, Cmpk1, Cog2, Xab2, Cct7, Vmn1r79, Stx4a, Jak1, Nup205, Gm20816, Polr1h, Telo2, Pop7, Atxn10, Ddx47, Cep192, Eif2s2, Rpl35a, Ncapd2, Nup58, Utp6, Krtap10-22, Tufm, Nubp1,
E4f1, Nip7, Smc1a, Rnasek, Arf1, Surf6, Psmd11, Cd247, Zc3h18, Ilf2, Ggps1, Mcm3ap, Mcm4, Dhx38, Trp53rka, Slc20a1, Btbd35f28, Snw1, Eif1ad, Psma2, Cdc23, Cenpa, Srp9, Amy2a3, Ncbp1,
Rpn1, Rps17, Timm29, Pramel42, Top1, Stx18, Tuba1a, Preb, Chtf8, Dlst, Ncbp2, Arf6, Gm3411, Alg1, Sfpq, Kif20a, Slc3a2, Snrnp25, Vhl, Psmb2, Nudt21, Naa20, Trappc4, Eif3e, Vmn1r135,
Myb, Znhit2, Lmbr1l, Hmgcr, Donson, Mtrex, Haus5, Ripk1, Krtap5-20, Ints4, Cdk7, Polr3f, Dctn1, Vmn2r46, H4c4, Pramel39-ps, Rps23rg1, Thoc3, Potefam3a, Sf3b3, Gtf3c1, Bdp1, Pfn1, Mob4, Eprs1,
Tiprl, Med22, Snapc3, Med28, Dhcr24, Gtf3c3, Dynlt1f, Btbd35f17, Rnpc3, Arpc4, Eif4a1, Ftsj3, Mrps18b, Klk1b5, Anapc2, Vma12, Mtor, Arfrp1, Sacm1l, Dhx16, Smc4, Eef1g, Hus1, Acly, Ccdc174,
Pmpca, Ikbkg, Rpain, Vps54, Psmg3, Vmn1r126, Top3a, Eif2s3x, Atr, Pes1, Urb2, Srpra, Atad3a, Mnat1, Eif5b, Esf1, Ubl5, Ppp1cb, Taf5, Bud23, Ap2s1, Nop56, Pkm, Gnl2, Emc3,
Eif3a, Ccnf, Brd4, Pdcd7, Dmxl1, Zpr1, Rrp1, Vmn1r258, Sod1, Zw10, Nol12, Alg14, Cgn, Sae1, Srsf1, Srp72, Vmn1r132, Ndc80, Zfr, Bms1, Lcp2, Gm14393, Med14, Nol6, Noc3l,
Hmgb1, Nopchap1, Dctn5, Mfap1a, Iars1, Rptor, Sp140l1, Psmc2, Polr2j, Myl12a, Eapp, Vps4b, Klra17, Efr3a, Kat7, Ctr9, Rad1, Mrps25, Rab7, Ska3, Ddx23, H4c1, Fbxw11, Rbm25, Thoc5,
Rps15, Anapc4, Nop14, Polr2c, Gm5622, Atp5f1b, Taf6, Armc7, Ddx39b, Rer1, Ciapin1, Elob, Phactr2, Utp4, Rad17, Tomm40, Vars1, Kri1, Atrip, Ppa1, Zfp574, Ppp4c, Snapc5, Gle1, Tbp,
Inpp5k, Psmd4, Exosc4, Rpl39, Vmn1r95, Ddx52, Rps19, Actr10, Med10, Taf7, Rbm48, Cdin1, Rcc1, Ube2i, Rpe, Ogt, Potefam3e, Mup8, D8Ertd738e, Nedd1, Txnl4b, Meaf6, Sp140l2, Lsm7, Zc3h10,
Copg1, Polr1e, Gm4567, Upf2, Atp5pd, Trp53rkb, Cars1, Clspn, Naa25, Rbbp4, Vps53, Vmn1r220, Sf1, Hspe1, Nelfcd, Nrf1, Gemin4, Iars2, Smarce1, Srr, Nup98, Cflar, Lamtor3, Haus1, Or2d3,
Pdrg1, Mcmbp, Ddx27, Rnf31, Rps19bp1, Ccdc12, Mpi, Rpl21, Gm2026, Rpap1, Slc38a10, Vps29, Exosc9, Fat4, Pum3, Fbxo5, Kif14, Gtf2h2, Snrpc, Adsl, Sdhd, Rbm14, Cenpw, Nol10, Vmn2r42,
Sem1, Dhx33, Vmn1r94, Psmc4, Polr2m, Tbca, Ppil4, Or10a3b, Cox7c, Chmp5, Swsap1, Gmnn, Gtf3a, Ppp1r2, Fbxl4, Orc5, Gm14434, Trmt112, Sumo2, Plk1, Nfkbid, Sdhc, Dctn6, Psmd13, Tsr2,
Mtr, Fpgs, Abcf1, Eipr1, Rsl1d1, Emc1, Tamm41, Cd3e, Uxt, Wrn, 2310011J03Rik, Gm2897, Ppil1, Thoc1, H2bc11, Nop2, Rpl27, B3galnt1, Phax, Rabggta, Wdr77, Vps11, Ddx55, Acat3, Wdr5,
Gm10665, Srsf7, Polr3a, Gm10147, Snrpe, Utp11, Rpp21, Haus2, Sympk, Vmn1r114, D830030K20Rik, Gfer, Krtap4-13, Vps13d, Gm9758, Orc1, Rad21, Usp32, Prpf40a, Fsaf1, Cdc6, Or11g25, Snapc1, H2ac19, Atp13a1,
Speer4a3, Ebp, Cyp51, Meikin, Rpf1, Hdac3, Kin, Actr3, H2bc14, Cdc42, Vps33a, Atg9a, Vmn1r91, Chaf1a, Senp6, Carhsp1, Prpf4, H3c15, Spata31f1b, Topbp1, Usp36, Acd, Dhx29, Nfya, Chmp2a,
Emc6, Rpp40, Spcs3, Dhdds, Fdx2, Rpl36a, Psmd3, Gls, Rbm39, Dnmt1, Krt27, Tardbp, Mthfd1l, H2bc7, Vmn1r128, Rpp30, Ints7, Rps24, Cfap100, Ptbp1, Gsdme, Uhrf1, Psmb6, Ythdf2, Cwc15,
Kif11, Ireb2, Rrp36, Sf3a1, Gapdh, Eif2b5, Pafah1b1, Ints3, Gml, Ipo11, Espn, Timm10, Vmn1r251, Crcp, Ccdc137, Yeats4, Zfp1009, Dot1l, Usp8, Prmt3, Csnk2b, Zfp808, Cenpk, Dctn4, Mms19,
Cdk6, Exoc7, Pcbp2, 4930555G01Rik, Rars1, Ube2n, Vmn1r100, Rpp14, Ric1, Gpatch1, Ttc1, Mrpl10, Brd2, Dctn2, Ska2, Mcrs1, Stim1, Ppwd1, Mthfd2, Trir, Fen1, Cldn34c1, Cinp, Uri1, Il2rb,
Srfbp1, Apol7c, Defa30, Acat2, Pnn, Trappc3, Tfip11, Vmn1r117, Lck, Las1l, Atf7ip, Btbd35f14, Ca15, Psmd7, Mphosph10, Hypk, Gm3558, Atp6v1f, Sec23b, Ogdh, Cwf19l2, Utp25, H4c9, Nucleolin, Krtap6-7,
Eif4e, Defa35, Mfsd1, Cdc73, Pak1ip1, Kars1, H2-D1, Zfp407, Mtbp, Ciao3, Tma16, Skic3, Rfc1, Med31, Sap18, Exoc5, Myc, Nudc, Cdca8, Dnaaf10, Mrpl14, Ppp2ca, Zbtb35, Ppp1r10, Eif1ad8,
Pabpc1, Casp8ap2, Copb2, Vmn1r158, Pfdn6, Kansl2, Vmn1r48, Vmn1r119, Uba52, R3hdm4, Rhox4d, Card11, Rbbp8, Vmn2r44, Rps27rt, Spcs2, Gspt1, Gm20809, Vmn1r238, Cryge, Disp3, Sart3, Prpf3, Clns1a, Ttc14,
Gm6902, Gm5458, Cbfb, Fzr1, Krtap6-3, Haus6, Gm10662, Tbcb, Cenpc1, Timm44, Tab2, Trappc1, Gemin6, Orc3, Gm10220, Gps2, Nubp2, Arfgap2, Grwd1, Tomm70a, Atp6v0e, Dnm2, Zfp385b, Cts8, Hsd17b12,
Osbpl9, Plagl2, Ubl5b, Gm20823, Pgk1, Gar1, Pgam1, Pdcd6ip, Nfyb, Thoc7, Hnrnph1, Atp6v1h, Pnpt1, Tmem41b, Skic8, Cab39, Ap3d1, Sbp, Firrm, Ssty1, Cdc5l, Nuf2, Msantd5f10, Zfp830, Ikbkb,
Psmg2, Ddx21, P2ry2, Afg2a, Eif3f, Copz1, Fam50a, Plppr1, Malt1, Gm3488, Hspd1, Ppp2r1a, Srp68, Dhodh, Zbtb11, Xrcc3, Stk11, Cdk12, BC061237, Fam107a, Cnot9, Cdkl3, Pramel60, Rft1, Ppp6r3,
Leng1, Wdr82, Ptp4a1, Cherp, Mfap1b, Slc39a10, Vmn1r107, Timp4, Vmn1r191, Pik3r4, Sf3b6, Rps25, Cdk4, Recql4, Rexo1, Mettl16, Nedd8, Cops3, Cept1, Or5ak25, Pak2, Men1, Pold3, Kpnb1, Gars1,
Atp5f1c, Apex2, Cops6, Traip, Ercc3, Mbtd1, Taar7b, Med11, Dpy30, Mroh2a, Sec24b, Eef1e1, Spopfm2, Msantd5f7, Fam32a, Nfic, Zcchc9, Tubgcp6, Vmn1r3, Or2y6, Akr1c14, Eif1ad3, Lsg1, Smg1, Farsb,
Ppp3r1, Scgb1b7, Txn1, Sec22b, Adam10, Btbd35f11, Vmn2r47, Anapc7, Ap4e1, Gsta13, Dnajc9, Scd2, Eif3c, Defa40, Scgb2b17, Rfk, Vmn1r253, Aurkb, Defa37, Ewsr1, Vmn1r257, H2bc9, Btbd35f4, Pdha1, Gm20815,
Pnkp, Dolk, Zscan4c, Or14c41, Vps35, Scgb1b19, Wbp11, Eloc, Blm, Nob1, Ccnh, Med18, Potefam3b, Sptlc2, Vmn1r241, H3f3a, Srbd1, Uspl1, Cox7b, Ubc, Ppp1r7, Hjurp, H2-Q7, Speer4c1, Surf4,
Ubn2, Alpi, Or10al5, Pdcd2l, Taf1d, Rpl41, Mup9, Or56a3b, Fbxo43, Apol7b, Dicer1, Mup6, Sult1e1, Stat5b, Mzb1, Usp5, Cnot3, Rin1, Xrn2, Tubgcp2, Ramac, Vmn1r143

Cells: primary Treg (Regulatory T cell)
Setup: Timecourse, 6 Days
Phenotype: cell proliferation
